# Fluvastatin-5 mg/kg in Corn Oil-Rat-Liver-3d

Organism: Rattus norvegicus
Source: Enrichr library DrugMatrix
Set type: genes differentially expressed in rat or human cells and tissues after a compound
Resource: https://ntp.niehs.nih.gov/drugmatrix/

Up-regulated or higher (330):
Idi1, Tram1, Ddc, Ccs, Rpsa, Rnase4, Ebp, Cxcl9, Itih4, Bckdhb, Atp5mc3, Tubb4b, Ubl4a, LOC302085, Mrpl16, Stau1, Sult1a1, Auh, Stbd1, Ttn, Sar1b, Mrps16, Osbpl9, Mlycd, Fetub,
Adora1, HSD3B, Rnf7, Cyp2c22, Psmb3, Cyp3a23-3a1, Snw1, Park7, Pyroxd2, Fads2, Creld2, Mrpl32, Mrpl21, Cstb, Ddx27, Nae1, Mtx2, Scp2, Rps19, Tpt1, Ndufaf8, Alad, RGD1565157, Akr1a1, Xpo1,
Pebp1, Sod2, Nr2f6, Wfdc2, Gk, Prph, Yipf1, Clta, Lcat, Acadm, Psmb4, Orm1, Acadvl, Fam162a, Nedd8, Atp5mc1, Cbs, Rps6, Acat1, Sdhb, Fcna, Sdf4, Ldhal1, Proc, Pold4,
Atp5f1c, Tm9sf1, Eef1b2, Mrps33, Hmgb1, Gadd45gip1, Commd6, Tmem14c, Use1, Tprg1l, Atp5mf, Mrpl15, Mif, Ywhah, Mrpl17, Hsd3b7, Ephx1, Rps10, Gsr, Psme2, Sod1, Atp5pb, Mpc1, Depp1, Hmg20b,
St3gal6, Fabp7, Spp2, C17h6orf62-ps1, Acaa2, Mvk, Ndufa3, Baat, Rbm8a, Cyp4f6, Rdh11, Vmp1, Mrpl41, Cycs, Pfdn1, Hsd17b10, Timm13, Gdi2, Trappc6a, Adss2, Tmub1, Ldha, Adhfe1, Acaa1b, Asic3,
Glrx3, Trap1, Pemt, Cela1, Prdx1, Esd, Ugp2, Cox7b, Pccb, Zc3h15-ps3, Vrk3, Hspe1, C5l1, Sub1, Ndufb8, Pgrmc1, Bola1, Gnmt, Tmt1a, Nsun2, Ndufb7, Akr1d1, Ces1e, Glyatl2, Hspb8,
Vdac3, Gc, Gstm1, Rab5if, Ninj1, Pbld1, Hmgn1, Tmem256, Atp5f1a, Ndfip1, Nme2, Fahd2a, Gsta2, Shmt2, Plpp2, Ppa1, Diaph1, Pdia5, Rbbp7, Gamt, Decr1, Rpl32, Acsl3, Ndufa5, Tspan31,
Manf, Psma6, Abcb11, Vps29, Nr1h3, Aldh3a2, Itih3, Ndufb5, Lamtor4, RGD1309362, Rpl35a, Dcxr, Rps15, Rdh10, Fads1, Msmo1, Aadac, Tsku, Timm8a1, Mrps35, Tacr1, Cpq, Suclg1, Dio1, Tuba1b,
Mrps25, Canx, Cyp3a18, Bkgd, Atp6v1c1, Chpt1, Cyb5a, Lypla1, Nipsnap1, Cpt1a, Srsf11, Slc22a1, Me1, Hadh, Rpl39, Ndufs2, Usp14, Ces1c, Pck1, Rpl6, Ndufv2, Churc1, Atp6v0b, Sc5d, Erp29,
Fasn, Isca2, Insig2, Pxmp2, Chmp5, Dhrs1, Lss, Psmc1, Bsg, Hypk, Ugdh, Pah, Hprt1, Grpel1, Mrpl53, Hoga1, Rida, Mgst1, Msrb1, Gclm, Trir, Txn1, Cops9, Sarnp, Ebpl,
Babam2, Eif2s1, Amfr, Cyp7a1, Rab29, Vdac2, Etfb, Pmvk, Pnp, Txndc15, Slc25a20, Serp1, Gars1, Psmb7, Haao, Hikeshi, Lactb2, Rps8, Tmem97, Mrpl28, Grhpr, Mrps11, Hmgcr, Ndufa10l1, Slc25a33,
Pacc1, Timm10, Chordc1, Fabp1, Crym, Rps20, Bex3, Dnmt1, Rpl23, Gstt3, Camk1, Cmbl, Lamp1, Anpep, Nrep, Calm3, Micos10, Apoa1, Asgr2, Bcas2, Psma5, Rdh16, Apoa5, Mal2, Mbl1,
Timm21, Fkbp11, Notch2, Rps11, Map2k5, Uqcrh, Mogs, Acox1, Mgmt, Cox7a2l, Farsb, Psma2, Acadl, Tmem150a, Cth, Rbp1, Atp6v1f, Tmem205, Adi1, Lamtor2, Pmpca, Mvd, Akr7a3, Fbxw5, Ppcs,
Ran, Rbis, Pfkfb1, Ccdc126, Tbca

Down-regulated or lower (270):
Prodh2, Serpini2, Glul, Acly, Ibsp, Slc39a8, Med1, Selenoi, Nf1, Lrrc42, Mst1, Gda, Eci3, Abcc2, Anp32a, Urah, Rps17, Cyp51, Cdc50a, Wbp1l, Magt1, Sars1, Sgta, Adora3, Cyp2c6,
Sft2d2, Sumo3, Banf1, Mrpl30, Dpys, Sult1e1, Cdc42, Sult2a1, Cyp2e1, Rnf19a, Capn15, RGD1565889, Fbp1, Pgap2, Cxxc5, Akap4, Nsdhl, Rnf103, Galnt2, Alb, Abi1, Ddx6, Serping1, Thnsl2, Zeb1,
Plk2, Shank3, G6pc1, Ndufb10, Pitpnb, C9, Tln2, Zfp36, Ndufs7, Slc25a45, Lamp2, Sds, Pecr, Klf6, Ahcy, Klf9, Kcna2, Gnpnat1, Adh1c, Selenop, Pdlim5, Mtarc2, Nr0b2, Ppp1r3c, Hal,
Lrp6, Cideb, Cnot8, Tpcn1, Mtdh, Apoa2, Nlgn2, Cpne3, LOC685548, Comt, Fos, Dapk1, Nr1h4, Smad5, Crat, Adipor2, Stat3, Cdo1, Bri3, Pts, Dmgdh, Depdc5, Rpl29, Apoc1, Znrf1,
Hspa5, As3mt, Abcb6, Plpp3, Plg, F5, Serpind1, Arf5, Secisbp2l, C3, Retsat, Mrps5, Tmed9, Apoe, Nfib, Otc, Ppp3ca, Papss2, Trim28, Faap24, Ang, Pklr, Hnrnpm, Phb2, Gstp1,
Zbtb7a, Gadd45a, Spcs3, Enpep, Icam2, Hao2, Akr1c14, Rarres2, Hrg, Aspg, Ntmt1, Sert1, C4bpb, Stt3b, Ube2b, Scn4a, Atp2b1, Msl2, Lman1, Jpt2, Pgap6, Chst10, Serpina10, Srrm2, Unc93b1,
Popdc2, Abcc6, Sec11a, Hmgb2l1, Srrm1, Dpyd, Bacc1, Psmg1, Zfp513, Clp1, Immt, Clu, Glod5, Fah, Atf3, Fmo3, Pon1, Plaat3, Btbd2, Hsd17b6, Zfp36l1, Rps3a, Copz1, Gldc, Agrn,
Sypl1, Vegfa, Unc5a, Sptbn1, Fmo5, Slc27a2, Stac3, Herpud1, Osgin1, Nsmaf, Pgam1, Nedd4, Slc40a1, Bag3, Nudt4, Irf2bpl, CES5, C4bpa, Slc25a30, Tob2, Nt5e, Tat, Sat2, Alcam, Fth1,
Dgat2, Hsd17b2, Gdf15, Crb3, Nipsnap3a, Mgat3, Ier2, Ca3, Slc25a25, Acsl1, Cyp2c11, Mmp2, Eef2, Ddx24, Zfhx4, Ddhd1, G0s2, Mrps7, Ftcd, Ghdc, Thada, Helz2, Tdrd7, C1qc, Ccdc80,
Mag, Pabir1, Srd5a1, Coq7, Creg1, Angel2, Egfr, Arhgef7, Ei24, Acsl4, Cpd, Avpr1a, Pcsk7, Inhbe, Id2, Shfl, Psmd2, Cdip1, P4hb, Pdk4, Vps51, RGD1561181, Cxcl12, Jun, Tcp1,
Serpina3m, Prlr, Gbe1, Btg2, Rbm48, Dlc1, Trib1, Hmga2, Dnajc3, Klkb1, C1qa, Ndufb11, Apcs, Rdh7, Acox2, Cpb2, Atp5mc2, SULT1C1, Tmed7, Selenbp1
